CRCGN009_HEPG2_24H:N05
Homo sapiens, Harmonizome dataset Carcinogenome Chemical Perturbation Carcinogenicity Signatures

theophylline 2.52 um perturbation at 24 h in HEPG2 (Carcinogenome)

Set type: small molecule perturbation
Association: gene-small molecule perturbation associations by differential expression of gene following small molecule perturbation
Measurement: gene expression by L1000 assay

Increased expression (20):
- CYCS (cytochrome c, somatic)
- GPER1 (G protein-coupled estrogen receptor 1)
- E2F2 (E2F transcription factor 2)
- CIAO3 (cytosolic iron-sulfur assembly component 3)
- RELB (RELB proto-oncogene, NF-kB subunit)
- LPAR2 (lysophosphatidic acid receptor 2)
- MAP7 (microtubule associated protein 7)
- NR1H2 (nuclear receptor subfamily 1 group H member 2)
- DCUN1D4 (defective in cullin neddylation 1 domain containing 4)
- EPHA3 (EPH receptor A3)
- NOTCH1 (notch receptor 1)
- VPS28 (VPS28 subunit of ESCRT-I)
- ABHD6 (abhydrolase domain containing 6, acylglycerol lipase)
- BACE2 (beta-secretase 2)
- P4HTM (prolyl 4-hydroxylase, transmembrane)
- JADE2 (jade family PHD finger 2)
- IKZF1 (IKAROS family zinc finger 1)
- GSTZ1 (glutathione S-transferase zeta 1)
- SFTPB (surfactant protein B)
- HLA-DMA (major histocompatibility complex, class II, DM alpha)

Decreased expression (20):
HERPUD1, CASP7, TRIB3, GDF15, CCNB2, IARS2, OXA1L, IDH1, TM9SF3, NR2F6, NGRN, CDC20, DHRS7, TLE1, VAT1, SLC25A13, PRPF4, PPP2R5E, ID2, HEATR1
